Large-Scale Punctuated Late Evolution GSE63124 2
Homo sapiens, Enrichr library RNAseq Automatic GEO Signatures Human

Study: GSE63124
Set type: genes differentially expressed between conditions of a GEO RNA-seq study

Up-regulated or higher (250):
CADM1, SESTD1, PROX1, KLF13, TSPAN1, AGMO, DNAJC6, SERF2, FSTL5, PCDHGA11, ROR2, APOA2, UQCRH, PDE4DIP, SYP, EDEM3, EPHB1, NTS, EGR1, FASTKD5, MARVELD3, CPD, PERP, ZCCHC3, PARM1,
ST14, ZMYM2, TTC39A, FAM174B, CA9, DRD2, RET, NOP10, KRTAP5-2, INSR, CHGB, BTBD3, TRIM2, GPATCH4, B3GALT1, UNC13A, NECAP1, SINHCAF, DNAJA4, NCK2, TXLNGY, MAN1A1, RALGAPA2, TUSC1, PALS2,
TMEM154, TGFB3, SEL1L3, PLAA, HNF4A, PRDX2, PROM1, DENND2D, CBFA2T2, TUBBP5, ICA1, SLC18A1, PRKY, OPRD1, LIMK2, GRIP1, RGS16, SLC38A1, FERMT1, PHACTR4, PDE3A, DOP1B, H4C8, DMD, HGD,
FEM1A, UTY, MARCKSL1, AACS, DDX3Y, PKIB, H1-2, IRGQ, GCH1, MCF2L, KLF4, IL12RB2, ILDR1, CPPED1, NALF1, FGF12, MXD1, DUSP6, H2BC5, LFNG, CHMP4C, SMARCD2, IDH2, GRIK2, ELOVL7,
MGAT4A, PNP, MLXIP, KLHL23, PTPRB, GNAI1, IGFN1, THPO, THSD7A, IGSF10, PLCB1, INKA2, RIMBP2, CEACAM1, GABRA2, CHRNB2, CILK1, NR4A2, TCF20, BMF, TEX2, GSTT1, ILF3, TFCP2L1, TOX,
CSNK2A1, GOLGA6L4, PGBD5, ZNF426, PDZRN3, CHN1, STON2, ID3, TSHZ2, GUCY1B1, NALF2, FLVCR1, CAAP1, OGDHL, CLDN7, TTLL7, MYO7A, MYCL, ST18, SBK1, DTNA, GNG4, PCDHGB2, RIMS2, ARRDC4,
MKKS, CD24, RGS2, MAN2A2, LMX1B, GNAO1, KDM7A, H2AC6, CALD1, ETFA, SOX2, CGN, PLEKHA7, TP53BP1, IGFBPL1, BCL2, CEMIP, SPINT1, DUSP16, CDH1, RAB11FIP4, ZNF121, IDH3A, FEM1B, BICDL1,
TMEM198, ERN1, COBLL1, ALKBH5, ZNF518A, CORO2B, FGF9, ID2, SACK1F, FAM13A, XKR7, MGAT5, TSPAN12, FOXA2, NIPAL2, GCNT1, RORA, SOX4, ALPK3, MYO1D, NOP56, RPS4Y1, LINGO2, CTHRC1, ELAPOR1,
ST6GAL1, TSPAN13, LRRC8B, MCTP2, HOOK1, CEMIP2, GRAMD2A, CSK, ANP32A, IREB2, CER1, BEX1, SEC23B, USP32P1, ARHGEF38, RP5-862P8.2, LRP6, DSP, ELAPOR2, HK2, PLA2G4F, ARID3B, MANEAL, USP3, SRRM4,
TRIB3, ARPP19, ROBO1, KCNJ6, EPB41, MUC13, MYSM1, STXBP5L, SELENOP, CDK5R2, LTBR, USP41P, MAPK13, RPL4, ATOSA, ERBB3, CPE, PLEKHG4B, MTURN, TMEM59, ADGRG1, TMOD2, HERC2P3, CLSTN3, MAML3

Down-regulated or lower (250):
ABI3BP AC090094.1 ACSL5 ACTA2 ADAMTS10 ADCY7 ADGRF1 ADORA1 ADRA1B AFAP1L1 AKT3 ALDH1A3 ALDH1L1 ALDH1L2 ALDH2 ALDH3B1 ALPP ANK1 ANKRD33B ANLN ANPEP ANXA6 APBB2 AQP2 ARHGAP23
ARHGEF10 ARRB1 AXL BCAP31 BICC1 BNC2 BST1 C11orf68 C1GALT1C1 C1R C1S CA13 CACNG6 CAPN1 CAPN2 CAT CCBE1 CCDC80 CD44 CD68 CD74 CEP250 CHMP3 CHPT1 CHRDL1
CLDN11 CLMP CLN8 CMBL CMTM3 CNTLN CNTNAP3B COL5A2 COL7A1 COLGALT2 COMMD9 CSMD2 CTC-575D19.1 CTD-2245F17.3 CTTN CUL4B CWC15 CYBRD1 DDX43 DGLUCY DLC1 DOCK2 DPY19L1 DYNC2H1 ECHDC3
EFEMP1 EFEMP2 EFNB1 EFNB2 EIF3M EML1 EMP3 EPB41L1 ERICH1 ETFB EVA1C FABP3 FBLN1 FERMT3 FEZ1 FGF2 FHL1 FIBP FIGN FJX1 FLNC FNDC4 FUT9 FXR2 GALNT10
GAS6 GCKR GJC1 GLS GNG11 GRIN2A HLA-DPA1 HLA-DRA HLA-DRB1 HNRNPUL2-BSCL2 HOXD11 HOXD13 HTRA1 IFFO2 IFT172 IGF2BP1 IGFBP3 IGFBP4 INSYN2B KAT2B KBTBD11 KCNJ15 KCNJ5-AS1 KCNQ5 KCTD14
KIAA1549L KIRREL1 LBH LGALS1 LHX1 LOXL2 LOXL4 LPCAT2 MAGEE1 MALL MAMDC2 MAML2 MAMSTR MCTS1 MED19 MEIS3P1 MMP14 MMP7 MN1 MORC4 MRC2 MYLK MYOM2 NIBAN1 NNMT
NRG1 NUDT11 NXN NXPH2 OAF OOEP OSBPL6 OSMR P3H2 PALS1 PAX7 PBK PCDHGB5 PDLIM1 PEA15 PIGO PITPNM3 PLAAT3 PLAT PPME1 PPP6R3 PRICKLE1 PRKAG2 PROCR PTGIS
PTK7 PTPRS PYGO1 QSER1 RANBP17 RB1 RCN1 RGS20 RGS4 RIMKLB RNF145 RP11-529A4.4 RPSAP71 RRM1 RTF2 RTN3 SAT2 SBSPON SCN5A SDCBP SEMA3E SH3TC2 SHISAL1 SIT1 SLC13A3
SLC25A37 SLC35F2 SLC37A2 SLC38A4 SLFN11 SLFN12 SMIM10 SNRPN SOX15 ST3GAL1 STC2 STEAP2 STIP1 STOM STRIP2 SULF2 SYDE1 SYNC TBX18 TCAM1P TCP11L1 TFPI TFPI2 TGFB1I1 TM4SF18
TMEM109 TMEM26 TNFRSF6B TNFSF12 TNFSF13 TRIM44 TRIM6 TRIP6 TSHZ3 TWIST1 VAV1 VCAN VIPR1 WIPF1 WWC1 ZCCHC24 ZNF214 ZNF229 ZNF347 ZNF395 ZNF415 ZNF439 ZNF569 ZNF595 ZSCAN18
